Set: AA-91-WB95_0.01uM
Species: Homo sapiens
Database: Harmonizome dataset NIBR DRUG-seq U2OS MoA Box Gene Expression Profiles
Description: Dose=0.01uM (Novartis)
Set type: drug perturbation
Association: gene-drug perturbation associations by differential expression of gene following drug perturbation
Measurement: gene expression by RNA-seq

Increased expression (53):
- PGP (phosphoglycolate phosphatase)
- COPZ1 (coat protein complex I subunit zeta 1)
- TNNT1 (troponin T1, slow skeletal type)
- VAPA (VAMP associated protein A)
- RPS9 (ribosomal protein S9)
- CDC20 (cell division cycle 20)
- RPL18 (ribosomal protein L18)
- RHOG (ras homolog family member G)
- NOC4L (nucleolar complex associated 4 homolog)
- MRPL37 (mitochondrial ribosomal protein L37)
- MYL6 (myosin light chain 6)
- PHPT1 (phosphohistidine phosphatase 1)
- HSPB1 (heat shock protein family B (small) member 1)
- TRAPPC1 (trafficking protein particle complex subunit 1)
- AP2S1 (adaptor related protein complex 2 subunit sigma 1)
- EIF5AL1 (eukaryotic translation initiation factor 5A like 1)
- SHISA7 (shisa family member 7)
- SNRPA (small nuclear ribonucleoprotein polypeptide A)
- PRRX2 (paired related homeobox 2)
- PPP1CA (protein phosphatase 1 catalytic subunit alpha)
- MYL2 (myosin light chain 2)
- RPS15 (ribosomal protein S15)
- NDUFS5 (NADH:ubiquinone oxidoreductase subunit S5)
- COX8A (cytochrome c oxidase subunit 8A)
- HSD17B10 (hydroxysteroid 17-beta dehydrogenase 10)
- RPS5 (ribosomal protein S5)
- LAGE3 (L antigen family member 3)
- ZNF740 (zinc finger protein 740)
- SNU13 (small nuclear ribonucleoprotein 13)
- PSMB5 (proteasome 20S subunit beta 5)
- MANBAL (mannosidase beta like)
- KRT17 (keratin 17)
- SCAF1 (SR-related CTD associated factor 1)
- PCBP2 (poly(rC) binding protein 2)
- PPDPF (pancreatic progenitor cell differentiation and proliferation factor)
- HYAL2 (hyaluronidase 2)
- ROMO1 (reactive oxygen species modulator 1)
- CENPM (centromere protein M)
- LSM7 (LSM7 homolog, U6 small nuclear RNA and mRNA degradation associated)
- NT5C3B (5'-nucleotidase, cytosolic IIIB)
- SAFB2 (scaffold attachment factor B2)
- AP1S1 (adaptor related protein complex 1 subunit sigma 1)
- PRMT1 (protein arginine methyltransferase 1)
- MAPK12 (mitogen-activated protein kinase 12)
- MORF4L2 (mortality factor 4 like 2)
- BAIAP2 (BAR/IMD domain containing adaptor protein 2)
- DCXR (dicarbonyl and L-xylulose reductase)
- RPS11 (ribosomal protein S11)
- KEAP1 (kelch like ECH associated protein 1)
- RPL15 (ribosomal protein L15)
- COX5B (cytochrome c oxidase subunit 5B)
- SENP1 (SUMO specific peptidase 1)
- RPL37A (ribosomal protein L37a)

Decreased expression (47):
TOX4, TAF9, LAMP2, RPS12, RUNX2, WAC, UBE2E3, RPL6, ESRRA, PPM1D, VIM, MACF1, EMC6, SRSF4, TCF7L1, TFDP1, ACTG1, TXNL4A, DLG5, EIF3L, AFG3L2, MN1, RPL11, ST20-MTHFS, ZNF530,
PSMA1, LETMD1, CYB561D2, ZNF672, MRPL45, TMCO1, HSPA8, HNRNPA1, MAGEA1, CCSER2, GTPBP4, ABI3, PCNA, KHDRBS1, MPC1, RANBP9, MLH1, GTF2E2, SDHD, GGA3, UBE2Z, RBM23
